Gene list: BRD-K46056750_AZD-7762_PC3_24_h_3.33_um
Species: Homo sapiens
Database: Harmonizome dataset LINCS L1000 CMAP Signatures of Differentially Expressed Genes for Small Molecules
Set type: small molecule perturbation
Association: gene-small molecule associations by differential expression of gene following small molecule perturbation
Measurement: gene expression by L1000 assay

Increased expression (40):
- H1-2 (H1.2 linker histone, cluster member)
- VEGFA (vascular endothelial growth factor A)
- CLEC2B (C-type lectin domain family 2 member B)
- RHOBTB3 (Rho related BTB domain containing 3)
- H2BC12 (H2B clustered histone 12)
- ATF3 (activating transcription factor 3)
- SRSF5 (serine and arginine rich splicing factor 5)
- ASS1 (argininosuccinate synthase 1)
- PHKA1 (phosphorylase kinase regulatory subunit alpha 1)
- PBX1 (PBX homeobox 1)
- RGS5 (regulator of G protein signaling 5)
- KIZ (kizuna centrosomal protein)
- SELENOP (selenoprotein P)
- H2BC12L (H2B clustered histone 12 like)
- TFF1 (trefoil factor 1)
- H2AC6 (H2A clustered histone 6)
- H2BC5 (H2B clustered histone 5)
- IGFBP2 (insulin like growth factor binding protein 2)
- DENND2D (DENN domain containing 2D)
- TXNIP (thioredoxin interacting protein)
- ATP6V1D (ATPase H+ transporting V1 subunit D)
- H2BC21 (H2B clustered histone 21)
- 1060P11.3
- MAGI2 (membrane associated guanylate kinase, WW and PDZ domain containing 2)
- SPRY1 (sprouty RTK signaling antagonist 1)
- PTGS2 (prostaglandin-endoperoxide synthase 2)
- ABHD4 (abhydrolase domain containing 4, N-acyl phospholipase B)
- S100P (S100 calcium binding protein P)
- AQP3 (aquaporin 3 (Gill blood group))
- PAN2 (poly(A) specific ribonuclease subunit PAN2)
- DNAJC12 (DnaJ heat shock protein family (Hsp40) member C12)
- SELENBP1 (selenium binding protein 1)
- H3C10 (H3 clustered histone 10)
- MAL (mal, T cell differentiation protein (MAL blood group))
- PNRC1 (proline rich nuclear receptor coactivator 1)
- FCGBP (Fc gamma binding protein)
- ITM2A (integral membrane protein 2A)
- IGF2BP3 (insulin like growth factor 2 mRNA binding protein 3)
- RGCC (regulator of cell cycle)
- CHI3L1 (chitinase 3 like 1)

Decreased expression (25):
- AGPAT5 (1-acylglycerol-3-phosphate O-acyltransferase 5)
- AKR1B1 (aldo-keto reductase family 1 member B)
- BICD2 (BICD cargo adaptor 2)
- BNIP3 (BCL2 interacting protein 3)
- CD52 (CD52 molecule)
- CORO1C (coronin 1C)
- CXCL1 (C-X-C motif chemokine ligand 1)
- DEFB1 (defensin beta 1)
- EIF5A (eukaryotic translation initiation factor 5A)
- EPB41L2 (erythrocyte membrane protein band 4.1 like 2)
- FABP4 (fatty acid binding protein 4)
- GNPTAB (N-acetylglucosamine-1-phosphate transferase subunits alpha and beta)
- HMOX1 (heme oxygenase 1)
- IGFBP3 (insulin like growth factor binding protein 3)
- INHBA (inhibin subunit beta A)
- MLLT11 (MLLT11 transcription factor 7 cofactor)
- MMP1 (matrix metallopeptidase 1)
- MMP12 (matrix metallopeptidase 12)
- RBM3 (RNA binding motif protein 3)
- RPN2 (ribophorin II)
- SFN (stratifin)
- TGFA (transforming growth factor alpha)
- VCAN (versican)
- WIF1 (Wnt inhibitory factor 1)
- YME1L1 (YME1 like 1 ATPase)
